# CPC018 MCF7 6H-rs 39604 hydrochloride-10.0

Organism: Homo sapiens
Source: Enrichr library LINCS L1000 Chem Pert
Set type: genes differentially expressed after treatment with a drug or compound
Resource: https://clue.io/

Up-regulated or higher (79):
ALMS1 EPAS1 CR2 GYS1 GNB5 RAB11FIP2 SPP1 CCNL2 GPR12 ZNF79 RHOV CA12 CACYBP ETS2 CLTA SORBS3 BATF NOTCH1 EDAR CDKN1A ARTN FN1 C6orf62 GDPD5 CLCN7
CPNE1 EP400 OGFRL1 CDC20 ADCY2 NUCB2 BHLHE40 ZNHIT6 DLGAP1 NR2C2 PODNL1 HMGA2 EDA CDC14B CDC45 CYP39A1 STX1A AGL ADH5 CIZ1 CLEC7A HNRNPL HTR5A AMZ2 COPZ2
ZNHIT2 CLPX DLGAP4 GGA2 ABCC3 BUB1 EIF5A DSG2 DDX60 AMT CHRDL1 FGA ZPBP TRPM3 PXN L1CAM TNPO2 DHRS12 APOC1 ACTL8 ITPR1 CLCNKB APMAP LCOR NAXD
ARHGAP28 CBFA2T2 PCGF2 ZNF783

Down-regulated or lower (40):
ACKR1, ACTL7A, AFF1, AP3D1, APAF1, ARHGAP25, ARID4B, ASPN, ATG9A, ATP2B3, CACNA1I, CCDC86, CCL17, CREB3L1, DBP, DDX28, DDX31, DICER1, DYNC1LI2, ECHDC2, EIF3M, HMOX1, IFT74, KCNA2, LPGAT1,
MELK, MTCL1, NOX4, PDE4DIP, PSMC4, SIGLEC8, SPATA6, SPICE1, TBC1D1, USP14, VAMP3, VPS72, ZNF451, ZNF821, ZNF83
